Gene set: CPC004 HEPG2 6H-amg 9810-10.0
Species: Homo sapiens
Database: Enrichr library LINCS L1000 Chem Pert
Set type: genes differentially expressed after treatment with a drug or compound
Resource: https://clue.io/

Up-regulated or higher (44):
- NPAS2 (neuronal PAS domain protein 2)
- GPR137 (G protein-coupled receptor 137)
- DLEC1 (DLEC1 cilia and flagella associated protein)
- MROH9 (maestro heat like repeat family member 9)
- PPP1CA (protein phosphatase 1 catalytic subunit alpha)
- SIRT3 (sirtuin 3)
- AKR1B1 (aldo-keto reductase family 1 member B)
- AP3D1 (adaptor related protein complex 3 subunit delta 1)
- APEH (acylaminoacyl-peptide hydrolase)
- CHRNG (cholinergic receptor nicotinic gamma subunit)
- CDC40 (cell division cycle 40)
- CARMIL1 (capping protein regulator and myosin 1 linker 1)
- CLDN7 (claudin 7)
- CBFA2T2 (CBFA2/RUNX1 partner transcriptional co-repressor 2)
- HTR3A (5-hydroxytryptamine receptor 3A)
- COX7C (cytochrome c oxidase subunit 7C)
- SHTN1 (shootin 1)
- E2F1 (E2F transcription factor 1)
- EIF3M (eukaryotic translation initiation factor 3 subunit M)
- CPA2 (carboxypeptidase A2)
- ATP11A (ATPase phospholipid transporting 11A)
- CEP85 (centrosomal protein 85)
- JPT2 (Jupiter microtubule associated homolog 2)
- TCERG1 (transcription elongation regulator 1)
- ARL2BP (ARF like GTPase 2 binding protein)
- ABCA4 (ATP binding cassette subfamily A member 4)
- CCDC92 (coiled-coil domain containing 92)
- FAM149B1 (family with sequence similarity 149 member B1)
- ATP2B3 (ATPase plasma membrane Ca2+ transporting 3)
- TBC1D1 (TBC1 domain family member 1)
- TAF6 (TATA-box binding protein associated factor 6)
- DKK3 (dickkopf Wnt signaling pathway inhibitor 3)
- CA4 (carbonic anhydrase 4)
- CRB1 (crumbs cell polarity complex component 1)
- AKR1C1 (aldo-keto reductase family 1 member C1)
- CD4 (CD4 molecule)
- CALY (calcyon neuron specific vesicular protein)
- AK2 (adenylate kinase 2)
- URI1 (URI1 prefoldin like chaperone)
- SLC5A6 (solute carrier family 5 member 6)
- HSD17B12 (hydroxysteroid 17-beta dehydrogenase 12)
- ALOX5AP (arachidonate 5-lipoxygenase activating protein)
- HDAC6 (histone deacetylase 6)
- PRSS23 (serine protease 23)

Down-regulated or lower (49):
- ABR (ABR activator of RhoGEF and GTPase)
- ADD3 (adducin 3)
- BTC (betacellulin)
- CALD1 (caldesmon 1)
- CCL22 (C-C motif chemokine ligand 22)
- CCL8 (C-C motif chemokine ligand 8)
- CD320 (CD320 molecule)
- CEP135 (centrosomal protein 135)
- CEP164 (centrosomal protein 164)
- CHL1 (cell adhesion molecule L1 like)
- COL2A1 (collagen type II alpha 1 chain)
- COPZ1 (coat protein complex I subunit zeta 1)
- CPD (carboxypeptidase D)
- DAXX (death domain associated protein)
- EAPP (E2F associated phosphoprotein)
- EDA2R (ectodysplasin A2 receptor)
- EID1 (EP300 interacting inhibitor of differentiation 1)
- GRK6 (G protein-coupled receptor kinase 6)
- H2BC8 (H2B clustered histone 8)
- KAZN (kazrin, periplakin interacting protein)
- L1CAM (L1 cell adhesion molecule)
- PCDH1 (protocadherin 1)
- PKLR (pyruvate kinase L/R)
- PLP1 (proteolipid protein 1)
- PLS3 (plastin 3)
- PLXDC1 (plexin domain containing 1)
- PLXNA1 (plexin A1)
- PODXL (podocalyxin like)
- PPP1R14B (protein phosphatase 1 regulatory inhibitor subunit 14B)
- PPP1R7 (protein phosphatase 1 regulatory subunit 7)
- PRDM14 (PR/SET domain 14)
- PRDM4 (PR/SET domain 4)
- PTMA (prothymosin alpha)
- RFPL2 (ret finger protein like 2)
- RNASEH2A (ribonuclease H2 subunit A)
- RPL18 (ribosomal protein L18)
- SERPINB3 (serpin family B member 3)
- SIKE1 (suppressor of IKBKE 1)
- SLC22A1 (solute carrier family 22 member 1)
- SLC30A10 (solute carrier family 30 member 10)
- SLC38A6 (solute carrier family 38 member 6)
- SLC3A2 (solute carrier family 3 member 2)
- SOX11 (SRY-box transcription factor 11)
- SSTR3 (somatostatin receptor 3)
- TIMP2 (TIMP metallopeptidase inhibitor 2)
- TSPAN4 (tetraspanin 4)
- UBR5 (ubiquitin protein ligase E3 component n-recognin 5)
- ZNF821 (zinc finger protein 821)
- ZNF83 (zinc finger protein 83)
